# CPC006 HCC515 6H-valdecoxib-177.6

Organism: Homo sapiens
Source: Enrichr library LINCS L1000 Chem Pert
Set type: genes differentially expressed after treatment with a drug or compound
Resource: https://clue.io/

Up-regulated or higher (25):
IGHM, CREB1, FBXO9, DNAH3, CRBN, IL16, SLC27A3, CLEC4A, FBXO24, LSM14A, TMEM230, DBP, HNRNPH2, FGA, MNAT1, ARHGAP35, TBXA2R, ARHGAP22, AOX1, HLA-DRA, BBS4, C5, ARID4B, MARS1, SYNE2

Down-regulated or lower (25):
URI1, CFLAR, APOE, IVD, PDIA6, CPS1-IT1, ACOT7, GYG2, HLA-DMA, GOLGB1, CACNA1I, APOA1, IFNW1, EIF5A, H2AC4, PHKB, DRAM1, ZYX, CRHR1, LMX1B, CTBP2, ZSCAN12, LINC00588, IGFBP2, PPP2R3C
